epidermalgrowthfactor GSE57547 mcf7:180
Homo sapiens, Enrichr library MCF7 Perturbations from GEO

Study: GSE57547
Set type: genes differentially expressed in MCF7 cells after a perturbation
Resource: http://www.ncbi.nlm.nih.gov/geo/

Up-regulated or higher (256):
ABCC3, ACP6, ACTB, ACTG1, ACTN1, ACTN4, ACTR3, ADRM1, ALDOA, ANXA2, AQP3, ARCN1, AREG, ARF4, ARPC5L, ATP1A1, ATP1B1, ATP5F1B, ATP5MG, AZIN1, BUB3, BZW1, CACNG4, CALM2, CAP1,
CAPN2, CAPN8, CCDC6, CCDC83, CCND1, CCT2, CCT5, CDK2AP1, CEBPB, CFL1, CHSY1, CLIC1, CLTC, CNIH1, CORO1A, CORO1C, CRABP2, CSNK2B, CSRP1, DBNDD1, DCAF6, DCTPP1, DDX21, DHCR7, DHX15,
DKK1, DNAJA1, DNAJB1, DUSP4, DUSP5, DYNLT3, EEF1A1, EEF1A1P9, EEF1A2, EEF1G, EGR1, EGR3, EIF1, EIF2B2, EIF3CL, EIF4A1, EIF6, ENO1, ERRFI1, ETF1, EZR, F2RL1, FLNA, FTH1P5, FUT8,
G6PD, GAL, GAPDH, GCH1, GDF15, GEM, GMFB, GNB2, GPR87, GSKIP, GYG1, H2BC12L, HIF1A, HK1, HMGN1, HNRNPAB, HPCAL1, HSP90AB1, HSPB1, HSPH1, ID1, IER2, IER3, IER5, IER5L,
IFNGR2, ILF2, IRX3, ITGA2, ITGB6, JPT1, KLF10, KPNB1, KRT10, KRT18, KRT19, KRT8, KRT80, KRT81, LAD1, LDHA, LOC100288985, LOC100509764, LOXL1, LSR, LUZP6, LXN, LYPD3, MALL, MAP3K1,
MAPK6, MAPRE1, MARCKSL1, MCL1, METRNL, MIF, MIR21, MIR4435-2HG, MREG, MRPL49, MRPS23, MT-CO1, MT-CO2, MT-ND4, MYADM, MYH9, MYL12B, NDUFAB1, NME1, NME7, NOP10, NPM1, NRAS, OXTR, PALLD,
PAPSS2, PCBP1, PEDS1, PEDS1-UBE2V1, PFKP, PFN1, PHLDA1, PHLDA2, PIP4K2C, PITPNB, PKM, PLOD3, PMEPA1, POLR2G, PPIA, PPP1CA, PPP4C, PRDX1, PRICKLE2, PRKAR1A, PRMT6, PSMB3, PSMD12, PTDSS1, PTGES3,
PTTG1IP, PXN, R3HDM4, RAB10, RAN, RARS1, RASD1, RBMS1, RHOD, RNPS1, RPF2, RPL18AP3, RPL23A, RPL26, RPL41, RPL7A, RPLP0, RPS17, RPS18, RPS2, RPS26, RTN4, S100A10, S100A11, S100A14,
S100A16, SCD, SDC4, SDCBP, SERINC5, SERPINH1, SFN, SH3BGRL3, SHC1, SLC12A2, SLC25A3, SLC25A5, SLC38A2, SLC52A2, SMIM15, SNRPB, SNRPF, SPHK1, SPNS2, SRM, SRSF2, STAU1, STC1, STIP1, TFF1,
TFRC, TM4SF1, TMSB10, TMSB4X, TNFRSF12A, TNFRSF21, TOP1, TRIB2, TUBA1B, TUBA1C, TUBB, TUBB3, TUBB4B, TUBB6, TXNDC5, UBC, UBE2E3, UGDH, UQCRQ, VASP, VCL, VMP1, WDR1, YIF1A, YTHDF1,
YWHAG, YWHAZ, ZFP36, ZFP36L2, ZNF706, ZYX

Down-regulated or lower (344):
ABCA5 ACADVL ACTL6A ACTMAP ADI1 AGR3 AMZ2 ANKRD36B ANP32B AP1G2 AP3S1 APEX1 APOD ARMCX1 ARPC3 ASS1 ATOSA ATOX1 ATP5F1E ATP5ME ATP5MK ATP5PF ATP6V1F ATP6V1G1 ATRAID
AURKA BCAS2 BCAS3 BLVRB BNIP3L BOD1 BPTF BRIP1 BUB1B C17orf58 C6orf141 CABLES2 CBX1 CCNG1 CCNL2 CD24 CD55 CD63 CDC25B CDIPT CDK4 CDK5RAP3 CEP15 CLN3 CMBL
CNPY2 COPB1 COX6C COX7A2 COX7B COX7C COXFA4 CREB3L4 CREG1 CRNDE CSDE1 CTSA CUTA CXXC5 DCPH1 DDB2 DDX39B DDX5 DHRS2 DHX40 DNAJC1 DSCR8 DSP DSTN DYNC2I2
EEF1D EEF2 EFHD1 EIF3E EIF3H EIF3L ELAPOR1 ENOSF1 EOLA2 EPB41L4A-AS1 ERBB3 ERH ERP29 EVL EXOC1 EZH2 FAM217B FAM21D FAM50A FTH1 FTL FTX FXYD3 GABARAP GABARAPL2
GDPD3 GLA GPX4 GREB1 GSE1 GSTM3 GTF2IP1 GUSB H1-10 H2AC19 H2AC25 H2AC6 H2AZ1 H2BC12 H2BC21 H2BC5 H2BC8 H3C10 H3P6 H4C3 HACD3 HADHB HEATR6 HILPDA HMGB2
HMGN2 HMGN3 HNRNPA2B1 HNRNPA3 IARS1 IGFBP4 IRX5 ISCU ISOC1 ITM2B KIF20A KIFC2 KLHDC2 KPNA2 LAMA5 LETMD1 LINC00052 LINC01003 LLGL2 LOC100272216 LOC100506847 LOC100507625 LOC399491 LOC645722 LOC93622
LSM3 MALAT1 MCCC1 MDH2 MGME1 MIS12 MLPH MRPL33 MRPS21 MSMB MT-ATP6 MT-CO3 MT-ND2 MT-ND3 MT2A MTHFD1 MTMR4 MYL6 MYO5C MZT2A NACA4P NBPF15 NDUFA1 NDUFB1 NDUFB11
NDUFB5 NDUFB9 NEAT1 NEDD8 NFKBIA NFKBIZ NHP2 NME1-NME2 NME4 NOP53 NOP58 NPIPA1 NPIPB5 NQO1 NR2F2 NRIP1 NSA2 NSMCE1 NSUN5P2 NUCB2 NUCKS1 NUSAP1 OAT OLA1 PABPC3
PAN3 PARK7 PCDHGA4 PCLAF PDPR PDZD11 PFDN4 PFDN5 PIGP PILRB PKD1P1 PMS2P9 PNRC1 POLR1D POLR2J POP5 POP7 PPDPF PPM1D PPT1 PRC1 PRDX4 PRR11 PRR15L PRXL2A
PSMA1 PSMA7 PSME1 PSME2 PSMG2 PTPRF PTPRO PTTG1 QARS RACGAP1 RASEF RBMX RGL2 RPA3 RPL10A RPL11 RPL14 RPL21 RPL22 RPL23 RPL27 RPL28 RPL31 RPL32 RPL34
RPL35 RPL36A RPL36AL RPL39 RPL5 RPL9 RPN2 RPS13 RPS14P3 RPS20 RPS25 RPS27A RPS3A RPS4X RPS5 RPS8 RPS9 RRM1 S100P SAC3D1 SAPCD2 SCUBE2 SDHA SEC31A SGCG
SGK3 SGSM2 SH3BGRL SLC19A2 SLC2A10 SLC35E2B SLC38A1 SMIM26 SNHG19 SNHG6 SNORD104 SNRPG SOD1 SPAG5 SPINT2 SPPL2A SPSB3 SRP14 SRP9 SRSF5 SSR4 ST6GALNAC2 STARD10 SULF2 SULT1A4
SUMO2 TALDO1 TATDN1 TBCA TCEAL1 TCEAL4 TCF25 TFF3 THOC7 TIMMDC1 TM2D3 TMA7 TMBIM4 TMEM106C TMEM14C TMEM150C TOMM7 TPBG TPD52L1 TPR TPX2 TRIM33 TSG101 TSPAN13 TSTD1
TYMS UBA52 UBB UBE2C UFC1 UQCRH VAMP8 WASH7P WASHC2C WWP1 XBP1 YPEL3 ZCRB1 ZFAS1 ZG16B ZNF367 ZNF721 ZNF91 ZWINT
